Organism: Homo sapiens
Source: Harmonizome dataset CM4AI KOLF21J CRISPRi Gene Perturbation Atlas
Set type: gene perturbation
Association: gene-gene perturbation associations by differential expression of gene A following perturbation of gene B
Measurement: gene expression by RNA-seq

Increased expression (139):
NCKAP5L, ING1, REV3L, PRSS8, GPR75-ASB3, TAGLN2, ZNF273, YAE1, ST3GAL1, AEBP1, CCDC148, COG4, LRP1B, MBD3, MEMO1, RASSF3, CSKMT, PARD6A, NUP188, PPIC, NUDT14, ST6GAL2, RTN2, PRPS2, C5orf63,
IKBKB, CDA, SNTB1, C2orf76, SRF, PARP12, ZNF808, D2HGDH, VRK3, KCNE3, FAM184A, CPSF1, SFXN1, ILKAP, NAPG, ESPN, ZNF107, NDST1, MIER2, DRC2, ETAA1, YPEL3, KIAA0040, PTPA, KNL1,
RXYLT1, H2AC14, EOLA1, TARS3, CCDC192, GRAMD4, DUSP5, MIOS, BRCC3, LRP10, CTU2, FANCF, SMIM10L2A, IFRD2, NHSL2, L2HGDH, ERVH48-1, SCAMP3, L3MBTL4, CPAP, U2AF1L4, UGDH, EFHD1, GPRIN2, PREB,
APOC1, CHID1, SCRN3, MRPS18B, ZNF787, ULK1, NUFIP1, ABCB6, ZFPM1, DYNLT3, SLC7A6, ALG1, KCTD17, STOM, DPH1, TRPT1, BCL2L10, CDIP1, FANCE, PNO1, CHCHD5, MRPL40, PLA2G4C, CASP8AP2, SLC35E1,
NOL12, NAPRT, CEP72, ZNF738, INTS3, CSTF1, EGLN3, MMP17, RALB, SLC7A2, TIMP2, ADAMTS8, DERL1, SETMAR, SMIM10L1, CYBA, SNN, RHOD, SKP2, TCF7, CDCA7L, GOLPH3L, RAPGEF2, NIBAN1, ZFP14,
HNRNPL, EMC2, CAPZA1, PARP1, KIF2A, CDCA7, NDUFS2, RPL37, C6orf62, GPR160, ARGLU1, DIAPH3, RAC1, ARMC2

Decreased expression (119):
- TPGS2 (tubulin polyglutamylase complex subunit 2)
- GARNL3 (GTPase activating Rap/RanGAP domain like 3)
- MED12L (mediator complex subunit 12L)
- PSMC3 (proteasome 26S subunit, ATPase 3)
- PACSIN2 (protein kinase C and casein kinase substrate in neurons 2)
- CGNL1 (cingulin like 1)
- PPIF (peptidylprolyl isomerase F)
- MB21D2 (Mab-21 domain containing 2)
- MDC1 (mediator of DNA damage checkpoint 1)
- CNIH1 (cornichon family member 1)
- NCAPG2 (non-SMC condensin II complex subunit G2)
- GRSF1 (G-rich RNA sequence binding factor 1)
- TMOD3 (tropomodulin 3)
- IVD (isovaleryl-CoA dehydrogenase)
- MAZ (MYC associated zinc finger protein)
- IARS1 (isoleucyl-tRNA synthetase 1)
- KLF13 (KLF transcription factor 13)
- PRPF19 (pre-mRNA processing factor 19)
- TCF3 (transcription factor 3)
- EPB41 (erythrocyte membrane protein band 4.1)
- POLQ (DNA polymerase theta)
- ELF1 (E74 like ETS transcription factor 1)
- ARAP3 (ArfGAP with RhoGAP domain, ankyrin repeat and PH domain 3)
- CDC25A (cell division cycle 25A)
- CIAO1 (cytosolic iron-sulfur assembly component 1)
- USP37 (ubiquitin specific peptidase 37)
- GABARAPL1 (GABA type A receptor associated protein like 1)
- ANKRD28 (ankyrin repeat domain 28)
- NIP7 (nucleolar pre-rRNA processing protein NIP7)
- SEC24B (SEC24 homolog B, COPII component)
- SLC35B4 (solute carrier family 35 member B4)
- BTRC (beta-transducin repeat containing E3 ubiquitin protein ligase)
- ARB2A (ARB2 cotranscriptional regulator A)
- UACA (uveal autoantigen with coiled-coil domains and ankyrin repeats)
- DDR1 (discoidin domain receptor tyrosine kinase 1)
- RANBP9 (RAN binding protein 9)
- ZNF251 (zinc finger protein 251)
- RPP21 (ribonuclease P subunit p21)
- SLC7A3 (solute carrier family 7 member 3)
- OGDH (oxoglutarate dehydrogenase)
- PTGIS (prostaglandin I2 synthase)
- HAT1 (histone acetyltransferase 1)
- FBXO17 (F-box protein 17)
- MCTS1 (MCTS1 re-initiation and release factor)
- AGGF1 (angiogenic factor with G-patch and FHA domains 1)
- GON4L (gon-4 like)
- CRYBG1 (crystallin beta-gamma domain containing 1)
- TECPR2 (tectonin beta-propeller repeat containing 2)
- CEP43 (centrosomal protein 43)
- ENO2 (enolase 2)
- NCBP2AS2 (NCBP2 antisense 2 (head to head))
- CTSL (cathepsin L)
- TMEM161B (transmembrane protein 161B)
- MGME1 (mitochondrial genome maintenance exonuclease 1)
- GTF2F2 (general transcription factor IIF subunit 2)
- NUP37 (nucleoporin 37)
- IQGAP1 (IQ motif containing GTPase activating protein 1)
- SMNDC1 (survival motor neuron domain containing 1)
- INSR (insulin receptor)
- CCDC43 (coiled-coil domain containing 43)
- RBMX2 (RNA binding motif protein X-linked 2)
- DHX29 (DExH-box helicase 29)
- TAF4 (TATA-box binding protein associated factor 4)
- KDM4A (lysine demethylase 4A)
- UBXN2A (UBX domain protein 2A)
- TOM1L1 (target of myb1 like 1 membrane trafficking protein)
- LUZP1 (leucine zipper protein 1)
- SYK (spleen associated tyrosine kinase)
- NOTCH2NLC (notch 2 N-terminal like C)
- KDM3A (lysine demethylase 3A)
- BLTP2 (bridge-like lipid transfer protein family member 2)
- SELENOT (selenoprotein T)
- RNF150 (ring finger protein 150)
- WIPF3 (WAS/WASL interacting protein family member 3)
- DLST (dihydrolipoamide S-succinyltransferase)
- LAMA2 (laminin subunit alpha 2)
- ATF7IP2 (activating transcription factor 7 interacting protein 2)
- ARK2N (arkadia (RNF111) N-terminal like PKA signaling regulator 2N)
- HLA-B (major histocompatibility complex, class I, B)
- NPW (neuropeptide W)
- ZNF428 (zinc finger protein 428)
- MGAT1 (alpha-1,3-mannosyl-glycoprotein 2-beta-N-acetylglucosaminyltransferase)
- TBC1D2B (TBC1 domain family member 2B)
- WDR74 (WD repeat domain 74)
- CKLF (chemokine like factor)
- SMAD1 (SMAD family member 1)
- STXBP5L (syntaxin binding protein 5L)
- SALL1 (spalt like transcription factor 1)
- ZNF138 (zinc finger protein 138)
- CHMP1A (charged multivesicular body protein 1A)
- CCDC107 (coiled-coil domain containing 107)
- SMIM11 (small integral membrane protein 11)
- ALG6 (ALG6 alpha-1,3-glucosyltransferase)
- DHX35 (DEAH-box helicase 35)
- UGGT1 (UDP-glucose glycoprotein glucosyltransferase 1)
- ALS2 (alsin Rho guanine nucleotide exchange factor ALS2)
- ABCF1 (ATP binding cassette subfamily F member 1)
- UHMK1 (U2AF homology motif kinase 1)
- FBXW8 (F-box and WD repeat domain containing 8)
- MTX3 (metaxin 3)
- CTPS1 (CTP synthase 1)
- SURF2 (surfeit 2)
- TES (testin LIM domain protein)
- MYLK (myosin light chain kinase)
- SNAP29 (synaptosome associated protein 29)
- MPHOSPH9 (M-phase phosphoprotein 9)
- REV1 (REV1 DNA directed polymerase)
- APLF (aprataxin and PNKP like factor)
- CROCC (ciliary rootlet coiled-coil, rootletin)
- C2CD5 (C2 calcium dependent domain containing 5)
- DNAJC5 (DnaJ heat shock protein family (Hsp40) member C5)
- GNL1 (G protein nucleolar 1)
- SMIM20 (small integral membrane protein 20)
- MRPL1 (mitochondrial ribosomal protein L1)
- SEH1L (SEH1 like nucleoporin)
- DPM2 (dolichyl-phosphate mannosyltransferase subunit 2, regulatory)
- PDCL3 (phosducin like 3)
- APBA2 (amyloid beta precursor protein binding family A member 2)
- DNHD1 (dynein heavy chain domain 1)

Gene set: COPA
coatomer protein complex, subunit alpha. In eukaryotic cells, protein transport between the endoplasmic reticulum and Golgi compartments is mediated in part by non-clathrin-coated vesicular coat proteins (COPs). Seven coat proteins have been identified, and they represent subunits of a complex known as coatomer. The subunits are designated alpha-COP, beta-COP, beta-prime-COP, gamma-COP, delta-COP, epsilon-COP, and zeta-COP. The alpha-COP, encoded by COPA, shares high sequence similarity with RET1P, the alpha subunit of the coatomer complex in yeast. Also, the N-terminal 25 amino acids of alpha-COP encode the bioactive peptide, xenin, which stimulates exocrine pancreatic secretion and may act as a gastrointestinal hormone. Alternative splicing results in multiple splice forms encoding distinct isoforms. [provided by RefSeq, Jul 2008] (NCBI Entrez Gene Database, 1314)
